# GSE164874 5 V 3 PREDNISOLONE HUMAN

Organism: Homo sapiens
Source: Enrichr library RummaGEO DrugPerturbations 2025
Set type: genes differentially expressed after treatment with a drug or compound
Resource: https://rummageo.com/

Up-regulated or higher (1145):
SRMS, NECAB2, TMEFF2, LAS1L, DOCK10, ASCL1, ZNF714, ITGA8, PKMYT1, WNT2B, MYOM2, TACC2, TRIM54, SHC4, CYP51A1, LRGUK, DNAJC6, ITPR3, KCNB1, CELF5, STAG3, LMO7, PKD2L1, EIF4G1, TP53INP2,
BEX2, CHST2, RIPPLY3, PIGT, SCN8A, PDGFD, NEBL, ITFG2, PELI1, PGA4, KIT, RTL5, COL4A1, UCHL1, CNTNAP4, RNF207, SPTAN1, LPCAT1, ECSCR, ST3GAL5, ICAM1, STUM, ABCA8, SLC41A1, LINGO1,
HBA1, LRRC8B, CNTNAP5, HMGCS1, NT5E, ANKRD36C, CDH13, CXCL1, DRD1, UCP3, C1orf115, ATCAY, LRP8, TRIM36, GJA3, ZNF280B, FSD2, PLCB1, GRIA3, SYT2, PCDH7, PAPLN, NCSTN, NDRG2, DDX5,
DNAJC16, TSPAN18, PGA5, ANK1, AGAP9, NAV1, NOMO2, FBXL16, TBC1D3L, ATP1A2, ZBTB7C, CLVS1, TMEM171, ENPEP, MYH4, DHX38, TOX3, EFNB3, CNTN5, GOLGA8A, LYVE1, SVEP1, TRIM17, ZIC4, LAMB1,
TMEM64, INHBB, P2RY14, IGSF8, CLCN4, MXD3, MRPS25, DISC1, ESPN, OS9, DDX55, S1PR1, PABPN1, ARHGAP29, STMN2, ADAMTS15, C1QTNF2, HSPA5, RHBDL3, CRIM1, FOXD3, SOX5, STIM2, SLITRK1, DIRAS2,
HES2, NEO1, PIGS, KCNQ2, CTSA, PABPC1L, SHC3, LY6G5B, DPP4, GPM6A, SEPTIN3, ARK2C, BMP5, ATRNL1, FAM9B, PCDH20, NQO1, XIRP1, C2CD3, DNAJC13, PCDH1, DUSP5, THSD7A, TECRL, CLDN11,
SMIM21, EFEMP1, GOLGA8B, KCNQ4, PLAGL1, KCNB2, ARHGAP36, ADCY9, AGPAT4, TBX2, CYP4X1, STIM1, ADAMTS19, ATAT1, JAG1, NABP1, ADAMTS12, KALRN, SLC8A1, LRRN4CL, C1QTNF7, PIKFYVE, KLHL31, FUT9, EGFR,
UNC5C, NCKAP5, MARCHF4, HYOU1, TCERG1L, TPCN1, STIMATE-MUSTN1, TTC9B, EGFLAM, HACD1, TKTL1, PRLR, CYP4V2, GLIS3, NOVA1, BRPF3, COL5A3, ST8SIA2, PBXIP1, CD276, SLC35F1, NRXN1, IMPG2, MALL, PDE5A,
ELAVL4, PCDH18, TWIST1, DTNA, DISP1, SOWAHD, FAM124A, IKBKB, FRY, TSPAN14, SLITRK2, P2RY6, ACIN1, DOCK4, MCAM, PCED1A, ADGRF5, ACTL6B, SPIN2A, MOB3B, MGAM, KIDINS220, MT1X, TFPI, SEMA3C,
LAMC3, TUBA4A, SLIT3, SNCA, PCDHGB4, LNPEP, RIC3, ANTXR2, ITGA6, GALNT15, MYBPC1, VWF, IFFO1, ILF3, PLEKHA6, SCN11A, ECHDC2, CHGA, SLC45A2, CXCL12, NSG2, SPRY4, JKAMP, CHRNA3, GDF11,
PCYOX1, PLCB4, INPP1, LONRF2, KANK1, ADAMTS1, NTNG2, LOXHD1, LMOD1, ZNF251, KITLG, ENPP2, BUB1B-PAK6, SYT9, SLC26A6, GPX3, KLC1, BAZ2A, APBA1, TRIM41, PPL, SLC38A3, ST8SIA4, GRK3, CYP1B1,
MMP13, VEGFD, GNG4, RTL1, PPM1L, GKN1, GPR83, NHLH2, RAB3IL1, TACC1, PTPN5, MFSD6, CRYZL2P-SEC16B, ADAM10, SYPL2, AVPR1A, SYT5, DUSP6, FAM162B, AKR1C8, DRAM1, CARD16, SEC31B, SECTM1, NID1,
AGTR1, AGR2, RBPMS, CADM2, CDH4, SCG3, NT5C1A, MT2A, SORCS1, NHSL1, TUBB4A, BTN2A1, HOXB9, CHD6, PDCD11, PDE7B, ADAM12, MYCBP2, C3AR1, NMUR2, HLA-DOA, PTCH1, CNTNAP3, SELENOP, DPF3,
C2CD2L, ITGB8, VWDE, GRIA4, PHLDA2, AKAP17A, MDGA1, GRIK5, OSGEP, LHFPL6, COL6A6, SLC16A1, ADAMTSL1, C16orf89, FAM110A, VAX2, PLEKHF1, SYNGAP1, CLCN6, CDHR3, ICAM5, ABCC3, AFF1, DOCK3, PPARGC1B,
SCUBE1, ADD2, GRIA1, RUBCN, EMCN, IFIT3, FOXA1, PKP4, ACO2, IGSF1, KLHL35, VSTM2A, TRIM63, ADAM33, SLC22A15, CHKA, SHANK2, OBSCN, BECN2, COL6A5, ADH1C, NKAIN2, DAAM2, GPR37, RSRP1,
PACSIN3, SLC12A2, LGALS3, RIPOR3, ADGRL3, TTYH2, EGFL8, ACSL6, LCTL, SLC7A2, IGF2R, SLCO4C1, CAVIN2, ITGA10, PTPRK, ACSS1, DHRS7C, GABBR1, RORA, ADRA1D, EGF, CHRNB2, OGT, SELPLG, PTGDS,
CXCL10, RTN1, PAX8, MZF1, LPAR2, MEGF11, RAB3C, SOAT2, EPB41L4B, LRP1B, SERINC5, DPY19L2, LARP4B, TGFBR3, EMP2, TTLL3, MAPT, ZNF692, CCDC134, SLAIN1, SH3RF2, GNAO1, INA, LDLR, TNN,
P2RX1, ATP2B4, KIAA1549, SPTBN2, POU4F1, ADGRE5, PPFIBP1, NCAN, FAM184B, NEUROD4, LRRC8A, POPDC1, SYP, EPHB1, PCSK5, ATP1B1, HOXB6, MRO, ZIC5, CLCN2, NR2F1, ATP6V1B1, TCAF2, OPRD1, PON2,
ARID5A, FGF6, CACNA1A, SLC35E3, CCL2, OPN3, RASD2, MYH6, ARMCX4, TNFRSF21, SYTL2, AHNAK, HCN4, AKAP1, ALOX15, PTPRG, ZNF436, MARCHF6, IFIT5, IRAG1, GRIA2, GNAS, ATP1A3, RARRES1, CA3,
ZNF154, BAIAP2L2, ST18, COL27A1, DLGAP2, PYGL, PPFIBP2, CADM3, EWSR1, MSMO1, LZTS1, DCAF8, MYO18A, ASIC3, XKR7, PNMA3, SNAP91, WNK4, MYBPC2, APLP1, SIGMAR1, MSTN, ANPEP, ITPRID2, CLDN23,
LUC7L, COL15A1, CELF3, MYO7A, B4GALNT1, SERPINB12, MAFB, TMT1A, UGCG, VAMP1, HS3ST1, PCNT, DIPK2A, MTCL2, MYH8, OPRK1, CRYM, MYH7, TLN2, P2RX5, EPHA3, SPAG17, GLG1, DCC, FAM20B,
AHNAK2, IZUMO4, SNAP25, TIAM1, SCGB1D1, MASP1, ENOSF1, TRIM29, OLFML2B, CASQ2, THY1, SBSPON, SEZ6L2, KIF5A, CDHR1, F8, PTGER4, LPIN3, PTGS1, ACTN3, UNC80, RASSF3, PXDN, TMEM33, NCAM1,
TAFA4, TMX2, FGFR2, TMEM255A, SEMA5B, CCER2, NES, MAP6, DDN, TMEM63B, SPNS2, SLC9A9, NLGN4X, NSG1, PLEKHH2, SYN3, ACAD10, CCDC40, UBE2QL1, SLC1A2, LPCAT4, SFMBT1, TMEM88, NNT, KAZN,
SMPD3, ITGA9, ABCB6, GSX1, AFAP1L1, SMAP2, NDST4, ATP1B4, ADARB2, HECW2, ADAMTS5, PLPP5, MICAL1, LRPAP1, ALDH1A2, SRRT, RBFOX3, IGFBPL1, ASTN1, CPE, MMP28, RIPPLY2, SLC7A8, TMT1B, MYORG,
NTRK2, LGI1, IRX6, NFE2L1, CKM, CNTNAP2, BCAS1, SYT7, GSG1, PKHD1, TMEM132C, ZIC2, ADGRB3, C4B_2, ANO2, PTPRN2, PARD3B, SLC24A4, LRRC7, SFXN2, CSMD1, TRPC4, STT3A, L1CAM, PTPRZ1,
LRRC17, MYLK3, CCDC180, ZNF789, SLC4A8, ABCA13, PPP2R2B, BDH1, CPLX2, SEMA5A, TTBK1, CYP2D7, RYR1, CNTNAP3B, ZNF699, ZNF266, SLC6A1, TBC1D4, LAMA2, MMP9, AK5, TRAF5, SCN4B, PCSK9, TACR3,
BAIAP3, ACD, TFAP2A, KCNA3, PROCA1, WDR27, HOXB8, PCDHA11, NLGN3, APCDD1, ZBTB40, SLC6A15, ROBO3, JPH4, PLA2G2A, LAMA4, GNA14, TMEM132D, CCDC136, SSTR2, LRRC4, TSHZ1, STS, NALF2, ORMDL1,
SH3GL3, NRN1, ITGB6, ATP2A1, FAM20A, EPHA2, MGAT5B, ELAVL3, PDE4D, RBM19, PTPRS, NIPAL1, DOK7, SGCG, SFSWAP, PDGFRA, XKR4, PEDS1, NR3C2, TMEM200B, FOXC1, CXXC1, RNF144B, SCARA5, PARP15,
CD36, CIROZ, LMX1B, TNRC6C, IFIT2, KIF21A, YJEFN3, SOX6, TCN2, MAT2A, SRRM4, MS4A8, SUSD5, KLF7, ATP1A4, SLC6A12, CTNND2, TLR4, VGF, DHCR24, ARHGAP20, SPTBN1, FER1L6, NPIPA9, TBC1D9,
NFATC2, EHBP1L1, ATP2A2, ZNF587, ARHGAP26, LIFR, ADCY5, PLEKHS1, TMEM151B, NWD2, FZD10, ZNF556, PMPCB, CHKB, NOVA2, IFFO2, PTN, TMEM132B, PODXL, BCAM, DCBLD2, SLC37A1, B3GAT1, KLHL4, POM121,
FRAT2, ANO5, KDR, ADAM11, MAP3K5, EDEM3, CXADR, FUS, DNAJB13, SDK2, SCRT1, VASH1, CRABP1, NFASC, LAPTM5, CDH23, GUCY1A2, GPAT4, NEB, CMYA5, EFCC1, NHLH1, WDR97, DAG1, CPVL,
DSC3, PDE4DIP, PNKP, IFT172, AARSD1, KIF5C, DOK3, MAN1C1, IGSF11, SPDYE2B, MICAL2, NTRK3, SLC4A4, ITIH2, PLXDC1, METTL3, HRC, ATP6V0A2, POU3F4, CACNG7, SLIT2, ZNF491, SCN3A, SLC46A1, SOX1,
THBS1, MAB21L1, ZFYVE19, PLXNA3, MAF, SIK3, PPARGC1A, LAMC1, CENPT, SPOCK2, DSCAM, PTGR3, CHI3L1, SERPINA5, SLC15A2, AFAP1L2, SPTB, BCAN, PCDH15, DNAI1, ATP7B, CHST7, SYT1, IL17RA, KCNA10,
FHL5, TIMP3, STK32B, GADD45A, STMN4, CCND1, ESYT3, WIPF3, SEMA3E, PCDHGB7, AHCYL2, C11orf87, GAPDHS, ST6GAL1, PPP1R1B, HYPK, DNER, TNXB, TRIM67, ABCA9, ELOVL6, SLC23A3, ETV5, PDZD4, ITIH4,
CLCN3, SH3D19, CLPTM1, TOX, DLEC1, MYH2, MYH15, COL21A1, CPA2, SNED1, ARHGAP9, UGGT1, GALNT14, DISP2, OTOF, SNRNP70, GLRA2, P2RX3, COL19A1, SLC16A12, BCHE, EMC1, MYH1, CLU, GTF2IRD2B,
NAAA, VCAM1, AKAP8L, AFDN, PLA2G7, UNC5D, KCNG4, GSTK1, FREM2, SCARA3, SFMBT2, SEZ6, PFKP, CHL1, NMNAT2, TTR, CTNNA2, TPPP, MYH11, BRD8, GAP43, POU4F3, BAALC, CACNG8, KCNH7,
FAT1, CA12, AP3B2, HM13, EPAS1, DMRT2, KRT25, GLI3, NAV3, THSD1, RAB38, CORIN, CDH15, ZIC3, PRDM8, MATCAP1, CLCA2, PLA2R1, PDGFRB, SYNM, AGBL1, DCN, ERMP1, WDFY2, HMGCR,
PCDH10, CD34, MSMP, TELO2, SLC38A1, GPNMB, UNC13B, AGER, GSTM4, LHCGR, PCDHGA10, ANK3, CNTN2, RAET1E, CNTN3, NOP56, C1orf21, SVIL, HOMER2, METAP2, AMPD1, GRID1, HHATL, NRXN2, AADAT,
LRP2, AJAP1, RCAN1, RIPOR2, PDPR, TNMD, NID2, CCDC24, HLF, DUSP10, RNPC3, IFITM3, TMEM74, ZSWIM5, PPAN-P2RY11, TNFRSF1B, SHFL, CD83, PRKCQ, ATP11A, ZIC1, CYP2J2, PCDHB15, SIGLEC1, TCIM,
NPTX1, TFAP2B, SLC5A3, TMEM179B, LZTS3, RPN2, PPM1K, GALNTL6, GPM6B, MYBBP1A, OSR1, MDGA2, NBEA, ABCA5, ZDHHC11B, SLC27A3, PPIP5K1, SCRT2, ADD3, FZR1, TSEN2, GPC4, SPOCK1, CLASRP, SLC7A14,
COCH, PRKAA2, PANX1, UNCX, POU2AF3, AMER2, EFNB2, TMX3, GCNA, CELSR1, KMT2D, MAN2B2, CD44, APLP2, OSTM1, PLAC9, SLC1A3, SLC9A2, MUSTN1, ANKS1B, SCN2A, PCDHGB6, GRIPAP1, SLC25A52, KHDC4,
LMTK3, TECR, CDK18, LIPH, CENATAC, PLEKHG3, TTC23L, DOCK5, SRPX, PCDH11X, CFAP73, CCDC88C, CORO2B, IFIT1, UBE4A, ASB5, SRCAP, KLK13, PEG10, DPT, EML6, ARFGEF3, FAM171B, C20orf204, FRMPD2,
FBXW10B, ADH1B, ADAMTSL4, H3C7, LDB3, EMILIN2, CPXM1, OLFM1, KRI1, PLTP, ATP1B2, PPFIA2, ERBB4, C10orf90, SQLE, ANKZF1, GGTA1, ELL3, PRKCE, ADAMTS9, S1PR3, CES4A, PCDHA4, RAB11FIP1, PLAT,
RET, NPAS1, CTSC, FRZB, PCSK7, ANK2, ASIC1, IGFN1, CAPN3, ADGRV1, CFH, SEMA3D, ETV4, CDH5, SOAT1, CPAMD8, PGCKA1, AGAP6, SLC5A1, ADGRL2, SRSF6, BNC1, OPCML, HHIP, TMCC3,
RUBCNL, SCD, ABCC8, CBLN3, WFIKKN2, SLCO3A1, ADAMTS16, EPDR1, MAP3K1, DNAH9, TENM2, ADAMTSL3, RFX4, ATF6B, SOX3, SLC43A3, NOMO1, STING1, PLPPR4, SRGAP2, GABRR1, GALC, POU3F2, GFPT2, EXPH5,
TSPAN5, SIPA1L2, PAQR8, STXBP5L, SRRM2, NUP210, BRSK2, NSDHL, PPME1, PGA3, PBLD, ARSD, SERINC1, LENG8, IQSEC3, CLCN5, SYT4, MAMDC2, DAB2, PI15

Down-regulated or lower (1613):
TNFSF4 BARX2 KDM5B CCNG2 IL34 PTK2 AGO4 APOL4 ISCA2 TNS1 MB PRSS35 KRT19 NIPSNAP1 RHOA PKIB CAPZA2 KLHL27 SVIP MORF4L2 SCRG1 CRADD SCRN1 RHOB SEPHS1
MTCL1 IL1RAPL2 SRFBP1 PAPPA PTGER3 LRIG3 DRP2 DDAH1 ANXA7 SNX5 MTHFD1L KCNK5 VAPA ALPL EIF1 ERH GABRQ CBX5 VAMP7 GTF2IRD1 CDC42EP3 SMAD7 STON1 RPS27 RPL14
KRT18 FOXS1 UQCRH ZCCHC10 KLHL41 ZBTB6 ARHGAP19 KATNBL1 MTA3 ALDOC NOP53 NBDY CAMK1D KRT23 CALN1 SYTL5 STK26 PHLDA1 TMEM230 FBXO2 UBL3 KLHDC10 MRPL44 HTR7 COL8A2
P4HA3 RAB11FIP4 GDI2 PAMR1 COL26A1 MEGF10 SEPSECS GPCPD1 ITPK1 FBXO17 SMPDL3A BCOR GPR176 MPG DAPK2 ATP2B3 AP3S1 ASPN HS3ST3B1 RHOQ TMC7 SLFN11 SSR3 MFAP4 PKP1
LNX1 RNF217 PRSS23 NUDT19 ABLIM2 CYRIA LCMT1 MYOZ3 HIP1 KIF24 YPEL5 KCMF1 ZBTB18 ADPRM PHF10 FMNL1 PROM1 IFNGR2 ABCB9 PURB BCO1 ZNF827 SIAH1 CUX1 AFAP1
XIAP DDX50 RPS27A SPATS2L SUMO2 AZIN1 KCTD20 SELENOF ANKFN1 PPP6C ATP5PO TSR2 TBC1D22B UHRF1 PSPH SLF2 KCNH5 RNF213 FOXO3 LRRC40 SLC5A12 RPLP2 SMAD4 EFR3A YAF2
TP63 HAX1 MED12L BABAM2 UROS SMPX INAVA LGR5 SPSB1 GPT2 WARS2 NTF3 KISS1 COL1A1 CDK1 LRATD2 PLEKHB1 SYT6 PHEX GALNT10 LOXL2 WSB2 NADK2 UBE2E2 TLR1
RNF103-CHMP3 SPTY2D1 ARFGAP3 GNAI3 FAM204A KLHL13 NANOS1 SNTB1 TENM3 MPPED2 SERTAD2 RPL15 NEK7 CDC42SE2 RRAD RBM20 CYS1 PLPP4 GARS1 PKP2 HS6ST2 ASDURF MAGEF1 BZW1 FAM229B
RPL18 RAB29 SYNC TULP4 SERPINE2 RNF144A AGAP1 SKIL LDHB PTGIR XRCC5 CHRFAM7A NOTCH2 SNX16 COL23A1 MN1 SMCO4 RAB15 MMP23B LZIC CGAS CSDC2 CSRP2 LNX2 EML1
TXNIP SLTM ALPK2 ITGA2 S100A13 ACOT9 GADD45B ARHGAP8 IPO5 ELMO1 FSD1L PPP2R3C GTPBP8 NOTUM BMF OXSR1 COMMD3 AOX1 ADAMTSL2 MAPRE1 ZNF853 FGF13 KARS1 TAGLN LAMP5
TIMM9 STX6 FGFRL1 MSN PSMB7 SUDS3 UBTD2 XRCC4 SAMD11 TXNDC9 RPL6 NNMT MB21D2 ADAMTS17 GPX8 PITX3 GPD1L LIPG RRAS CENPN FOSL2 FGF11 ZNF48 RPS27L TWF1
EDIL3 MPZ SSC4D RXRG MAP4 SSH1 RASGRP3 RPL21 TCP11L1 BACE2 MAOB CLNS1A WDR31 PRPF38B OGFRL1 STAC SMIM3 NTAQ1 CDYL2 PMEPA1 YARS1 SNAI1 PHLDB2 OR7A5 PDLIM3
SERPINE1 PIGF NIP7 FGF1 P4HA1 SLC25A13 CCDC6 SRGAP2C NPY2R COMMD1 FRMPD1 TCAP ELFN1 ZFP36L1 TADA1 UBQLN1 SPON1 PCLAF HIPK3 NR1D2 KCNK1 COL5A1 ZNF521 ACKR3 MILR1
RC3H2 ANXA2 MARCHF2 CCDC187 MYOM3 TSHZ3 FAM114A1 PEX2 APLNR CYP27C1 PSMD14 HOXD1 NUBPL HINT1 EIF1AX H3-3B SLC17A8 CHCHD1 ETV6 CHRND NRBF2 SLITRK4 SMAD3 RLIM SIX1
BLOC1S2 PDK3 BICD2 NRARP EIF4H SND1 TNS3 RPS15A RAPGEF1 GJD4 FGF18 PLCXD2 PDE10A MAN1A1 SRGN COL2A1 CNRIP1 PAX3 LYPLAL1 LIMK2 DNAL4 RPL34 FBLN1 COL14A1 OAS2
HRNR GPRC5B APAF1 SPATS2 SEL1L3 MATN2 ANOS1 PTTG1 C11orf21 LTBP3 BCL11B SNRPN CHRM4 FAU PNO1 CORO1C EIF2S3 ABTB2 ZNF385A SERPINB6 ADAM7 ABLIM3 CNGA3 UBE2D2 SSU72
CNN3 DOC2B POLG2 C19orf53 CAND1 SPOPL SLC1A4 NRIP3 EIF3F DNM3 YOD1 CBFA2T3 KNDC1 LGI2 VDAC1 KRT8 SAMD13 ERLN DOK5 ATP5MJ TOB2 XPO4 TAF11 WDR41 PTPRT
USP13 SMDT1 CRISPLD2 PKIG RPL32 RPL23A ATP5MG CHST6 MRFAP1 MAPKAP1 PIPOX ABRACL PTGDR GTF2H5 WARS1 DACT1 HPSE2 RAB17 SULF2 LAMC2 MAP2K4 FST COLGALT2 CCDC169-SOHLH2 SIM2
IGFBP5 PRKCSH GABRB2 MTMR6 CD40 CLIP4 SMAD2 IMPDH2 INSRR KLHL28 EID2 ANO10 LUZP1 MAST4 EXOC4 LIX1L CREG1 MKRN2 WBP1L ADAMTS8 DDHD2 RPS23 GNG10 PKNOX2 RPH3AL
CDKN1C ZNF706 RNF7 TG PLEKHG7 BAG5 TLR5 FKBP1A UBE2H CSDE1 MYLK4 FRAS1 NAA50 SORL1 NDUFB5 PCNP G3BP1 ERC2 RNF4 RBM8A N4BP1 INTS6L CH25H CELF2 IGFBP4
CDON RAB23 ACTG2 RFTN1 ISCU SEC23A ATP8A1 PIGY RPL37A MRAS DSCAML1 LRRN1 PDCL MRLN PFN2 NGF TPMT RAP2C CACNG5 DCLRE1A HADH NPR2 RWDD3 KIFAP3 PRKCA
TNNI3 CAVIN1 NEURL1B CFB SLC35B3 RPS16 RPL17-C18orf32 RTF2 GDF7 GABARAPL1 IGF2BP1 S100A11 TINAGL1 IGBP1 RRAGD PRICKLE1 NUDT21 RASD1 SLC12A7 LIF STMP1 DDX60 SEPTIN8 STK32A TMCC2
METTL5 UBE2D1 PROSER2 MYO1D ZBTB34 C1orf198 RPS3A IQSEC1 WNT10A MYL10 PIEZO2 HCFC1R1 CMC2 BAIAP2L1 ASS1 UBE2R2 FAM78A LTA4H AFF3 WRNIP1 GATA2 METTL24 HSPE1-MOB4 ANKRD63 HSCB
OTOA RRM1 ZNF385B LOX FBXO7 ILDR2 NUCKS1 CNN1 CACUL1 ITGBL1 ENPP6 KATNAL1 ZBTB5 SLC35F3 AUTS2 KCNE4 KBTBD11 HCLS1 FOXD4L5 RYBP CDR2 AP2B1 SORBS2 PRG2 RIPK2
CAB39 MSX2 PAPSS1 PLS3 LUM RPL27 DACT2 RAP1GDS1 IFT52 KHDRBS1 RPS6KA5 PPP2R5C MIMS2 PXDC1 ZNF460 PCK2 NBAS TMEM170B TMEM268 MRPS33 SCUBE3 RFLNB EGFL6 NELL2 HTRA1
MTCH2 HSDL2 CHMP2B ATXN10 H2AZ2 SIX4 AKT3 IRF2BP2 EEF1G PRKAB2 KLF10 GADL1 ZCCHC24 GABARAPL2 ATP6V1E2 BTBD1 FSTL1 PSMA3 SCOC RARA MLH1 SPRY1 MRPS35 ARMC1 PTGES3
EHHADH TRPV4 CNKSR3 FBL WNT9A C1QTNF3 DEPP1 EGLN1 SOCS5 CDH2 PPP3R1 CDYL TSEN15 CBFB RPS26 AKR1C1 CCN2 IGFBP3 RARRES2 GDNF MOXD1 IL17D SOWAHC MIA3 TMEM45A
NCS1 CXXC5 LGR4 NOA1 HELB COPS9 BBS9 CPPED1 PARVB SYDE2 COPG2 IFRD1 PRKAR2A NRAS IRF2BPL SMOC2 SIX2 BCAT1 SCX HAUS4 DIRAS3 MCTP2 CCNY LDHA LINC02798
COMP STARD10 IL21R KCNH8 UGT2B4 AKIRIN1 CD8B2 TMCC1 TAF9B CDK2AP1 KIF21B BNIP3L RGCC FOXN4 MMP7 POU2F1 IGSF3 HAAO LBX1 RBBP4 NBEAL1 MEF2A CHODL SRGAP2 SPRY2
PAX7 FREM1 FBN2 LRRC23 SLC35G1 GOLPH3 SYNPO MEST PER3 SLC40A1 COX7A2L LRATD1 GLRX FBLN5 FAM50B FGGY C14orf119 BLOC1S5 ARPIN-AP3S2 ASNS RPS6 XYLT1 SHISA6 FOXO1 DYNLL1
SNRPD2 DSPP LSP1 STOX1 EIF4E2 TRPS1 STAC3 COL1A2 GCH1 DENND5B ANXA1 MGP MEX3C GNA13 BEND7 GNG5 MOB1A RPS10 GALNT2 GJA5 HOMER2 CADM1 MRPL18 JPT1 DEPTOR
JPT2 NECTIN3 BMP4 PLEKHA8 TRIL KBTBD7 PSD3 RAB31 RAB4A DDX6 ZFHX3 UBXN7 E2F6 UBXN2A TLL1 NOX4 DYNLT3 LTBP1 NFATC1 STK17B STYX PARVA SCO1 DACT3 COPS8
HTR3E UBA2 RPL30 CTBP2 ANO4 GMPS CCN4 DENND1B LMO2 CRY1 ITPR1 ZFAND5 RNF11 REST BMPR2 SLC25A5 RAN TNNC1 RPL35A YTHDF2 YWHAZ HOXA11 SGCD FMNL3 PEA15
TMEM119 NFIX UAP1 CNOT6L EEF2 GRSF1 HS3ST3A1 UBE2E1 CIAO2A RPL19 COPS4 CHAC1 COMMD10 NME4 FAM227B CHST11 MTURN STK24 INPP5F DYNC1I1 SEPTIN11 GFRA1 BACC1 DIPK1A SPNS1
KLF9 HMCN1 PIP4K2A TMPO TUBD1 THSD4 IDI1 MKRN1 AGO2 PDE1C ADRA2A SUPT3H LRRC55 NR2E3 ARLN COX20 NEXMIF RNF41 RSL24D1 ADAMTS6 C1D SORBS1 PSMA2 JAK1 INHBA
SFRP1 ZNF805 LEFTY1 LRRC18 PID1 IMPA2 ARID1B FBXW11 LNP1 CFAP20DC DUSP3 DPH3 CSRP3 CSNK1A1 FMO1 FYTTD1 DCX MSRB2 OLFML3 PPP2CB NUP133 HOXA10 AGL MATK GLRB
SRP9 NFATC3 POSTN CASS4 UBAP1 TMEM183A HAS2 DPYSL3 TNNI2 ITIH5 TANC1 IGSF9B NUDT4 ACVR1 DHRS3 AMOT ADARB1 RNF138 MFF GPC6 AFG1L SEMA7A TDRD7 ACTR2 EIF4E3
RELL1 PLXNC1 MATN3 PALLD PDGFA CRMP1 PPFIA4 ARX RPL41 IREB2 TRIQK SLC49A3 DERA TNKS ADAMTS2 DCTN2 PPIA DUSP22 EML4 CREM KLHL12 UFC1 NCKAP1 SMAP1 MTUS2
FBXL17 TEX11 OSBPL3 WWC3 TSC22D1 SPG21 TOMM20 POLR1D GBP2 C14orf132 DCHS2 MDFIC SPRING1 KIAA1191 MYO5B ADGRD1 MOB4 PCGF6 CACNA1E TCF12 CYYR1 SPOCD1 ALX4 RPL22 SOSTDC1
RPL7 PRKAR1B CCNB1IP1 RUNX2 CEBPG KCNN2 OSBPL6 COL12A1 MYOF RNF141 PLEKHA1 FBN1 AZIN2 SRGAP2B SERPINB1 GNB1 CCDC3 ABCC9 C1orf105 ZNF367 HPRT1 DCDC1 KIF26B CACNA1C RPS6KC1
RPL39 MGME1 ARHGEF3 PSMD10 IAH1 CNTN6 BRINP2 CCN3 RCN3 COG5 USP6NL ITGA3 PITX2 BRD3 RWDD2A TNFAIP3 SAMD4A RBMS2 GMPR SPARC HEBP1 KLF6 SLC46A3 PLPPR2 RUNX1
USP6 GNG12 SNX7 DHX40 TMEM38B GLO1 OXCT1 BRK1 LEFTY2 VPS37B YBX3 RLF RGS10 RPS7 ALDH1A1 PDGFC P4HA2 NDP HSPB7 CCNC PCDHB16 RPS13 RPS10-NUDT3 TOMM7 JDP2
PEX13 SFRP4 HNRNPA1 PLPBP IL10RB SSTR5 EIF4EBP2 AKAP4 RASSF4 COL11A1 RAP1A C4orf46 RNF168 AIDA TSC22D3 ASB8 BHLHE40 EEF1D EPHX1 UBE2E3 APPL1 NME2 CUBN NOB1 DNAAF3
CITED1 CNIH1 RPL37 COA8 E2F3 MRPS27 EPHA6 CMTM6 TMTC1 PDE11A PAX2 SERPINB9 TMEM200A REPS2 TEX2 DNAL1 UCN3 POLR1A SYNJ2 ATL3 KCNMA1 PELI3 LMCD1 SLC25A37 LOC102724428
PARK7 TOMM22 ZMAT5 GNPAT GREM1 FN1 CAV2 FKBP14 CPM CDH11 RSAD2 ELF4 WASF3 HSBP1L1 CTHRC1 PRUNE1 FARP1 RPE TBX1 UBA52 CMTM4 DCTN4 PDZRN3 ADCY1 SREK1IP1
MSRB3 FNDC3A CAPN6 ZNF185 REXO2 HDIP1 TRIM68 MAEL SPCS3 HIVEP3 RGS9BP CBX3 TFDP2 ACADL JADE3 OSBPL10 GRAMD2B THEMIS2 QKI ARF4 HSBP1 ARMCX6 ADGRG5 ADGRG2 SERTAD4
TLE3 MLLT11 UBE2B CGGBP1 RPS12 ACTR3 RNF19B TMSB4X ATP5F1E ANAPC13 MRPL3 AEBP2 SPAST NPRL3 MZT1 CYBRD1 DGKB RCSD1 ATL2 SEPTIN2 CRABP2 AURKA OSTC FCHSD2 UGDH
ARHGEF37 STX7 REPS1 USP46 TMEM244 GREM2 PRR15 POLR1E PRR16 ADGRG6 SPIRE1 PEAK1 CRYL1 MXI1 COBL ZNF608 ATF7 ITM2A CSNK2A2 TRIM14 UBE2W RPL3 RERG KLHL14 FAT4
SMIM30 LSM2 BTRC PKIA NRP1 EIF1B LITAF RPL29 MYL9 GMFB PAX1 GFAP GRIK1 HIPK1 PLAGL2 USP2 MIS18A JPH1 PRSS50 ADAMTS18 HIGD1A MFAP3L RAB1A STRIT1 ROS1
JAZF1 TMPRSS4 VAMP3 ZNF277 FIBIN CDK14 CERS6 DNPEP CFH RAB32 BTG1 ZBTB44 RPL36A MLLT3 PPP1R3B CCNB2 TMEM278 TAF13 SHROOM3 DCT SFRP2 ENO3 F2RL1 IGFBP7 TMSB10
ZNF22 MMD MRPL19 TMEM167A PFDN5 KIAA1549L AKIRIN2 GLTP CALM1 BLACAT1 NEK6 NDUFAB1 RPS8 MFAP2 TNPO3 TCEA1 CHD3 NIBAN1 GXYLT2 NIPSNAP3A CTNNB1 TNIP1 NEDD4L PROKR1 FAM180B
STYXL1 DCP2 PPIAL4G F3 GNB4 FBXO28 NAA20 SMYD3 MYL5 BNIP3 GLRX3 XTBD1 GDF5 CDC50B GLI2 BKGD ECI2 HEPH MYH7B PSMB2 VBP1 ISM1 UBE2K KCNJ8 AGFG1
ZDHHC13 IFI44L CDV3 UBE2Q2 TLCD4 MRPL11 CXCR4 FIG4 FZD4 SHISA2 ERG TTC33 HAUS2 FERMT1 SMIM20 CCNI ST6GAL2 PPP1CC IMPACT PDGFRL AOPEP SULF1 PRELID3B S100PBP MATN4
TBC1D1 HOXC11 PI4K2B MAP3K7CL NCBP1 IDS CDK8 ESD CLSTN2 RGS4 PRTFDC1 GET1 TMEM65 SIAH3 POMP PSAT1 PYGO1 KANK4 PPP1CB DNAJC25-GNG10 TGIF1 CCDC117 CPSF3 PRDM11 SHB
VDAC2 TEAD1 EEF1AKMT2 TTC9 PSMA1 TGFB1 HDLBP EEF1A1 FRMD4B WNT5A ITGB1BP2 PLAAT1 SLC16A9 ITPRIPL2 ENOX1 PPP2CA LIMA1 RIOK3 NDRG1 FNDC1 YWHAG PTGS2 KCNC4 KCNQ1 CMKLR2
FRMD6 ACSM5 PACSIN1 USP38 ANGPTL6 REEP3 ARPC3 COL11A2 CARS1 FOXD4L4 ZNF697 TXNDC17 RPL27A INHBE NSD2 PLBD1 CD96 OXR1 FUNDC2 BLTP3A FCF1 VASH2 SEPHS2 RPL12 SSC5D
ADAM19 RPS3 PADI2 SETD3 MTPN EGLN3 AGPAT5 ABLIM1 SLN VIM PPP4R2 YWHAQ IL1R1 RGS5 APOBEC2 ATF4 GRK5 PTPDC1 ZRANB1 TMEM167B METTL9 AP1S2 RPL13A VTA1 EMP1
PCBD1 GUCY1A1 MRPL33 CTDSPL TBL1XR1 ASF1A PROX1 EYA2 TRIM6-TRIM34 LRP12 HID1 ST8SIA6 HNRNPK NCOA4 PROP1 CTNNA3 ITGAD SEMA3G DYM HINT3 SH3RF3 ARRDC4 MKX NEDD9 ASB15
RPL4 VPS35L ARPP19 PRSS12 CCZ1B FOXP4 MRPL30 DPH6 PLCL2 GNPNAT1 EIF3E AGTR2 STXBP5 DYRK2 LDLRAD4 UBE2G1 PNMA8A ZFAND3 E2F8 QTMAN IARS1 GNB3 RASL11B CAMLG PRUNE2
STC1 NPC2 C12orf75 USP28 BCKDHB CAPZB ATXN1 NXPE3 ULK2 PAPSS2 NUAK1 CLUL1 RAP2A LIMS1 EIF3H NUDT11 C1QL1 RSPO1 PRDX5 PLCE1 PDLIM5 ARHGAP10 BMP6 JAM2 LYSMD1
VTI1B XBP1 NRK IL32 MTHFD2 SINHCAF TOMM5 ARSI RBM18 GNAL CCDC80 GPRIN3 ITGA11 DUT PLOD2 TRPC6 DSTN PIK3C2B LOC102724023 BICC1 EIF4G2 UFSP2 RPS18 TNFSF15 TNFRSF19
MID2 RPS4Y1 IGF1 C1S GPC3 RPL10A BTF3L4 MEMO1 SRC TBC1D8 KDM1A NBR1 SLC25A21 RPL31 CD247 CSRP1 RAI14 TSPAN2 THBS2 CNOT11 RHOBTB3 PITPNM3 PCBP2 DSTYK NINJ2
EHD4 DLGAP3 WWTR1 F13A1 SORCS2 AGPS YAP1 HMGN4 ELOC OAS1 MAP1LC3C FLII NSMCE1 AMPH PABIR2 PTCHD1 AARS1 EFHD1 CSTF1 KIAA1755 SH3BP4 FHIP2A PPP3CA SLC25A30 RPL7A
CLIC4 GALNT5 TRIM59 NRCAM LYPD6B RAD23B RPS21 COQ10B RBFOX2 BLMH SMURF1 RACGAP1 HRK SERP1 DARS1 HEY2 RBP1 GLRX5 EIF3L FOLR2 SH3GLB1 FOXN3 HTR4 MACROH2A2 S100A10
GAS2 GGA2 TTC39B SGK1 GSTT2B KDM3A LRRC59 NTMT2 PYURF HOPX RASSF2 ASB2 PRDX1

Study: GSE164874
